CPC005 MCF7 6H-nor-binaltorphimine dihydrochloride-10.0
Homo sapiens, Enrichr library LINCS L1000 Chem Pert

Set type: genes differentially expressed after treatment with a drug or compound
Resource: https://clue.io/

Up-regulated or higher (9):
- ASPN (asporin)
- CRB1 (crumbs cell polarity complex component 1)
- IER3IP1 (immediate early response 3 interacting protein 1)
- CTRL (chymotrypsin like)
- CAPN10 (calpain 10)
- LARP1 (La ribonucleoprotein 1, translational regulator)
- ATP2B4 (ATPase plasma membrane Ca2+ transporting 4)
- DHRS9 (dehydrogenase/reductase 9)
- PPID (peptidylprolyl isomerase D)

Down-regulated or lower (14):
OXA1L, IGHM, NRIP3, HMOX1, XK, BTD, TAF6, HUNK, CILP, GPR153, ANO10, NPAS2, SLC1A4, REEP4
